Capturing Mild Cell-Based Dysautonomia GSE77513 2
Homo sapiens, Enrichr library RNAseq Automatic GEO Signatures Human

Study: GSE77513
Set type: genes differentially expressed between conditions of a GEO RNA-seq study

Up-regulated or higher (250):
ADAMTS1, PRPF4, HLX, ZNF502, GSX1, KMT5A, RPS4Y1, CEBPZOS, NELL1, ARHGAP9, CEBPD, SHOX2, DDIT3, DNLZ, SLC7A11, NEUROD4, PKD1P5, TRIAP1, OSBPL3, PHACTR2, TMEM132C, CANX, TBC1D3C, RP11-169K16.8, CDKN1A,
AGAP14P, ANKRD20A2P, GPX8, MYLIP, MDFIC, ARL4A, EEF1GP1, OLIG3, PCDHGB5, ANOS2P, NARS1, H2AC18, USP9Y, BAG3, YBX3, GLIS3, ZFY, ZFP36L2, PSPHP1, IKZF1, SNTB1, PCDHGA7, TMSB4Y, CTSF, TMEM117,
GALNT4, DRAM1, GADD45A, PLTP, FOXL2, GATD3, DHRSX, C1GALT1C1, RARRES2, PRAG1, CRISPLD1, AC022182.2, PTGFR, ASNSP1, SPRED1, VIM, ARAP2, ADM, SLC1A5, HERPUD1, STMP1, SLCO1C1, ITPRIP, USP40, TBC1D3E,
AIMP2, AEN, EIF4A1P10, NOTCH2, AGAP10P, LPIN2, NEK2P4, RP11-497H16.8, ZNRF3, APLN, KCNH1, EIF4A1P4, SPART, EIF4EBP1, MRPL51, TANC1, RP11-576C2.1, QNG1, MDM2, SLC3A2, TYW3, APCDD1, FBN2, ORC5, NIFK,
TUBA1C, VASN, LHFPL6, ABCE1, C19orf81, FAS, YARS1, NTNG1, TBC1D3K, UTY, C8orf33, CD99, CDK6, CTSL, SMARCA2, RP11-1070B7.2, MATN3, ANP32B, HRK, VLDLR, RP11-958N24.2, RP11-371A22.1, GSTO1, GOLGA6L10, RPL23AP21,
IL13RA2, PRKY, TXLNGY, EIF2S2, ERBB4, RP11-1070B7.3, EPRS1, IFRD1, ATP2B1, NLGN4Y, PMAIP1, EIF4A1P2, RP11-1275J23.3, POLR2G, TCERG1L, CAST, EIF1AY, MTHFD2, TPBGL, CCND1, GDF15, TMSB15B, RCN1P2, TMSB4XP6, SAT1,
THOC3, LPAR6, HLCS, XBP1, ABCA8, FOXD2, PRDM4, THNSL2, ADGRV1, C1DP1, CCDC80, EOGT, PDZRN3, NR2F2, CRYZ, STK38L, ZHX2, WLS, SLC7A1, FOXO1, CHML, DDX3Y, NETO1, TBL1Y, BAAT,
CRABP1, PCDH18, EIF2S3B, TARS1, KDM5D, ZNF300P1, NPIPA8, ATF4, TBC1D3D, SBDS, TPBG, CHURC1, AL513122.1, LRRC37A, TWSG1, SLF2, RSL1D1, SIRAL2, BTF3, RPF2, APOLD1, KPNA1, ATF3, TMEM132D, KCNA3,
SLC4A4, TRABD2B, ASB2, FCGBP, LIMS3, RP11-195E2.1, TOMM6, NBN, SESN2, BMP7, RP11-259G18.2, CCDC152, TRIM4, HSPA1A, LRRK2, BCHE, GARS1, ARHGAP10, TNFSF9, ZNF280D, DDR2, PSPH, AKAP3, IRF2BP2, SRY,
MAGT1, MDK, TNFRSF10B, WNT4, RPL35P5, FOXJ1, SLC7A5, HGD, ZNF503, PSAT1, INHBE, GYG1, NR2F1, WNT5A, CDC42EP1, PCDHGA11, EPS8, RP11-259G18.3, TMTC1, PDE1A, DKK1, RP11-1280N14.3, CFAP47, LIFR, CHST3

Down-regulated or lower (250):
PLEKHG5, CRHR2, CTD-2105E13.6, ALPK3, SBK2, LEFTY2, CELF3, SLC37A1, MAGI2, FUT1, SNX32, METTL24, PCDHGB6, TMCC2, TUBB3, ACTL6B, P2RX5, DASS-161H22.6, CTD-2571L23.9, DHX40P1, GTF2IP1, PRSS50, RAB40B, PPFIA3, TDRD6,
ANO9, RASGRP1, PI4KA, KCNN1, NUP210P3, DLX1, TRPV2, NFAM1, INMT, PLPPR2, SLC17A4, ACSL4, TMEM108, FBXO41, GPR162, AC016708.2, ABCG4, ENO3, RP11-1319K7.1, ATP1A3, RIMKLA, CPS1, PCP4, CRELD1, CFAP144,
RP11-1415C14.4, TNFRSF25, MST1R, GDPD5, DCC, KCP, IL7, PDIA2, NOL4L, CNNM2, SERPINB1, ARHGDIG, RP11-195E2.2, SLCO1A2, CADPS, RP11-656G20.1, C2CD4C, VENTX, XRRA1, PRSS46P, UNC5D, ABCA3, MAPKBP1, ARSA, AC138969.4,
NPY2R, POU6F2, PDE6B, SLCO5A1, CFHR3, AC005307.3, RAB3A, CTD-2537I9.19, XDH, TAC3, USP32P1, MEIS3, RND2, MPPED2, NAT16, UBD, CYP4V2, PPP1R14A, TP53I11, MAST1, TMEM74B, DND1P1, GSDMD, SHISA2, RP11-159J3.1,
GRIK5, CTC-575D19.1, RP11-166B2.1, ACTG1P20, CILP2, MTCO1P12, PRKCG, SYT1, MPP2, DLX2, PGAM2, PCDHA11, MKRN3, CDS2, ANKH, NAMPTP1, ACAP3, SPEG, GALP, ACTG1P9, SFRP1, ANO8, SUSD1, TRMT9B, RNF207,
AC009487.6, NSG2, INSM1, ADGRF5P1, MEIS2, LPAR2, SLC9A5, PHF21B, RPL23AP80, BMS1P8, NPEPL1, CIMAP1B, AGAP7P, MUC3A, BSN, RNF208, GAL3ST4, C1RL, RHOXF1, PRKCB, ITGA7, GPC2, FSIP2, LPIN3, CASKIN1,
RHOF, MAP1B, MTND4P24, USH1C, PHYHIPL, GRIA3, CAMTA2, GOLGA6L7, NYAP1, DCX, HID1, ADORA2B, KLHDC8A, UBQLN4P1, CTD-2313D3.1, SLC13A4, PDE9A, SGSM2, SCAMP5, RCAN3, ADA2, DOC2B, MYO5BP2, SVOP, NRXN3,
TUBB4A, STX1B, WIPF3, SHC2, KIDINS220, NME8, LRRC37A4P, RGS11, SGIP1, KLF8, CH17-478G19.2, TBC1D3L, THBS3, SLC25A29, ATP6V1G2-DDX39B, MYT1, RP11-288C17.1, KIF21B, TRIOBP, CALCOCO1, RP4-765C7.2, CACNA1S, PCDHA5, EVI5L, GMIP,
ZNF785, PACSIN1, BARX1, MICAL1, TYMP, FRMD5, HSD17B7P2, CDK18, RASGEF1A, C19orf84, RUNDC3A, GAD2, STK36, GPR78, GRIA1, WDR86, KDM6B, BP-2189O9.2, LMTK3, PAK3, HSD11B1L, PCBP4, NXF2B, HEXD, CAMSAP3,
NMNAT2, IQSEC3, CCDC136, NAPRT, RAPGEF5, OR2A20P, GPS2P1, SCGN, HERC2P2, HERC2P3, SYNGR1, RPL3P2, ASCL5, RP11-100G15.7, AP1G2, CELSR3, AC011330.5, CHRNA4, COL24A1, AC010970.2, MROH1, TOP3B, BSX, AC026369.1, ABCA7
